Set: BRD-A20697603_598226_PC3_24.0_h_10.0_um
Species: Homo sapiens
Database: Harmonizome dataset LINCS L1000 CMAP Signatures of Differentially Expressed Genes for Small Molecules
Set type: small molecule perturbation
Association: gene-small molecule associations by differential expression of gene following small molecule perturbation
Measurement: gene expression by L1000 assay

Increased expression (90):
- RGS5 (regulator of G protein signaling 5)
- ID4 (inhibitor of DNA binding 4)
- HSPA1A (heat shock protein family A (Hsp70) member 1A)
- CP (ceruloplasmin)
- ATP2B2 (ATPase plasma membrane Ca2+ transporting 2)
- EGFL6 (EGF like domain multiple 6)
- SERPINA1 (serpin family A member 1)
- GPR37 (G protein-coupled receptor 37)
- GLUL (glutamate-ammonia ligase)
- CXCL9 (C-X-C motif chemokine ligand 9)
- ITIH2 (inter-alpha-trypsin inhibitor heavy chain 2)
- LGALS8 (galectin 8)
- CPE (carboxypeptidase E)
- ALB (albumin)
- MXRA5 (matrix remodeling associated 5)
- SCG5 (secretogranin V)
- ZNF117 (zinc finger protein 117)
- SELENOP (selenoprotein P)
- PON3 (paraoxonase 3)
- CD93 (CD93 molecule)
- XIST (X inactive specific transcript)
- HSPA6 (heat shock protein family A (Hsp70) member 6)
- BLNK (B cell linker)
- ORM1 (orosomucoid 1)
- ASPN (asporin)
- DUSP1 (dual specificity phosphatase 1)
- CEP15 (centrosomal protein 15)
- ADH1B (alcohol dehydrogenase 1B (class I), beta polypeptide)
- ZNF331 (zinc finger protein 331)
- COBLL1 (cordon-bleu WH2 repeat protein like 1)
- ZFPM2 (zinc finger protein, FOG family member 2)
- ZSCAN18 (zinc finger and SCAN domain containing 18)
- COL11A1 (collagen type XI alpha 1 chain)
- PLEKHO1 (pleckstrin homology domain containing O1)
- DDIT4 (DNA damage inducible transcript 4)
- EIF1 (eukaryotic translation initiation factor 1)
- SULF1 (sulfatase 1)
- DOK5 (docking protein 5)
- DCN (decorin)
- ADA2 (adenosine deaminase 2)
- HLA-DQA1 (major histocompatibility complex, class II, DQ alpha 1)
- EPAS1 (endothelial PAS domain protein 1)
- UGP2 (UDP-glucose pyrophosphorylase 2)
- HHEX (hematopoietically expressed homeobox)
- PLA2G2A (phospholipase A2 group IIA)
- PLVAP (plasmalemma vesicle associated protein)
- HSD17B6 (hydroxysteroid 17-beta dehydrogenase 6)
- SCGB1D2 (secretoglobin family 1D member 2)
- BEX4 (brain expressed X-linked 4)
- VTCN1 (V-set domain containing T cell activation inhibitor 1)
- ERBB4 (erb-b2 receptor tyrosine kinase 4)
- INA (internexin neuronal intermediate filament protein alpha)
- ADGRL4 (adhesion G protein-coupled receptor L4)
- CADM1 (cell adhesion molecule 1)
- RGS16 (regulator of G protein signaling 16)
- SCGB2A1 (secretoglobin family 2A member 1)
- MT1F (metallothionein 1F)
- ISYNA1 (inositol-3-phosphate synthase 1)
- SST (somatostatin)
- SLC2A3 (solute carrier family 2 member 3)
- MT1M (metallothionein 1M)
- EFHD1 (EF-hand domain family member D1)
- AQP1 (aquaporin 1 (Colton blood group))
- LST1 (leukocyte specific transcript 1)
- RCBTB2 (RCC1 and BTB domain containing protein 2)
- CPM (carboxypeptidase M)
- SOX17 (SRY-box transcription factor 17)
- GPRASP1 (G protein-coupled receptor associated sorting protein 1)
- IGFBP5 (insulin like growth factor binding protein 5)
- ARMCX2 (armadillo repeat containing X-linked 2)
- 1060P11.3
- CHGB (chromogranin B)
- RSU1 (Ras suppressor protein 1)
- IL1R1 (interleukin 1 receptor type 1)
- CLC (Charcot-Leyden crystal galectin)
- SLC27A3 (solute carrier family 27 member 3)
- DIO1 (iodothyronine deiodinase 1)
- MT1G (metallothionein 1G)
- STC1 (stanniocalcin 1)
- PEG3 (paternally expressed 3)
- STMN2 (stathmin 2)
- GADD45B (growth arrest and DNA damage inducible beta)
- KLF9 (KLF transcription factor 9)
- HBB (hemoglobin subunit beta)
- MT1E (metallothionein 1E)
- FOS (Fos proto-oncogene, AP-1 transcription factor subunit)
- PBX3 (PBX homeobox 3)
- ADGRF5 (adhesion G protein-coupled receptor F5)
- FN1 (fibronectin 1)
- SPINK1 (serine peptidase inhibitor Kazal type 1)

Decreased expression (120):
YBX3, TXLNA, CHERP, CCND1, ZNF185, LIMCH1, PARP2, SPRR1A, UBE2S, TYMS, CEACAM5, ANXA3, SLC35B1, PKP1, CDC25B, KRT14, PNP, UBE3C, COMMD4, IMPA1, PRKCD, NUP85, KRT17, SUV39H1, CDA,
SERPINB5, PI3, LAMA3, RFC2, RBBP4, TRAPPC3, NBN, EFNB2, S100A2, KCNN4, SPOP, SLC16A3, PLPP2, JPT1, DAG1, CDC25A, PHB1, KRT10, SERPINE2, S100A7, CDKN3, EIF5A, PKM, PIK3C2B, CXCL1,
KPNB1, UBE2C, GAS1, PCNA, PDLIM4, PSMA3, ZCCHC24, CBR3, LAMB3, FOSL1, DUSP4, TWF2, SLIRP, SNAPC1, PRMT1, ATP5IF1, NQO1, FSTL1, CDCA4, MGAT2, HDAC1, MET, TCN1, CDC20, CCNA2,
ADORA2B, HOXA10, AQP3, ANXA7, GALNT7, ALDH1A3, TRIM16, POLE2, MRPS30, PRSS3, B3GNT1, RPS6KA1, ELK3, HOXB7, ARFIP2, RXYLT1, TSPAN8, SLC1A1, SLC12A2, SOX9, ADO, GNA11, PSPH, NKX3-1, NUP62,
USP22, GSTP1, PFKP, SKIC2, ITGA6, PAX2, PIP, G3BP1, MALL, TMX1, KIF20A, IGFBP6, RPL36AL, KRT15, CCNB2, CST6, TNFRSF10B, AK1, ECD, CDK1
